Organism: Homo sapiens
Source: Enrichr library LINCS L1000 Ligand Perturbations
Set type: genes differentially expressed after treatment with a ligand
Resource: https://clue.io/

Up-regulated or higher (145):
- ADAMTS1 (ADAM metallopeptidase with thrombospondin type 1 motif 1)
- ADH1B (alcohol dehydrogenase 1B (class I), beta polypeptide)
- ADORA2B (adenosine A2b receptor)
- AKAP12 (A-kinase anchoring protein 12)
- ALCAM (activated leukocyte cell adhesion molecule)
- ALDH1A3 (aldehyde dehydrogenase 1 family member A3)
- ANXA1 (annexin A1)
- APOLD1 (apolipoprotein L domain containing 1)
- AQP3 (aquaporin 3 (Gill blood group))
- AREG (amphiregulin)
- ATF3 (activating transcription factor 3)
- ATP1B1 (ATPase Na+/K+ transporting subunit beta 1)
- AXL (AXL receptor tyrosine kinase)
- BHLHE40 (basic helix-loop-helix family member e40)
- BZW1 (basic leucine zipper and W2 domains 1)
- CCL19 (C-C motif chemokine ligand 19)
- CCN1 (cellular communication network factor 1)
- CCN2 (cellular communication network factor 2)
- CCND1 (cyclin D1)
- CCT2 (chaperonin containing TCP1 subunit 2)
- CD47 (CD47 molecule)
- CD55 (CD55 molecule (Cromer blood group))
- CD58 (CD58 molecule)
- CHST11 (carbohydrate sulfotransferase 11)
- COL14A1 (collagen type XIV alpha 1 chain)
- CST7 (cystatin F)
- CTNNAL1 (catenin alpha like 1)
- DDX21 (DExD-box helicase 21)
- DKK1 (dickkopf Wnt signaling pathway inhibitor 1)
- DLC1 (DLC1 Rho GTPase activating protein)
- DSP (desmoplakin)
- DUSP2 (dual specificity phosphatase 2)
- DUSP4 (dual specificity phosphatase 4)
- DUSP5 (dual specificity phosphatase 5)
- DUSP6 (dual specificity phosphatase 6)
- EDN1 (endothelin 1)
- EGR1 (early growth response 1)
- EGR2 (early growth response 2)
- EGR3 (early growth response 3)
- EGR4 (early growth response 4)
- EIF4A1 (eukaryotic translation initiation factor 4A1)
- EIF5A (eukaryotic translation initiation factor 5A)
- EMP1 (epithelial membrane protein 1)
- EPHA2 (EPH receptor A2)
- EREG (epiregulin)
- F2RL1 (F2R like trypsin receptor 1)
- F3 (coagulation factor III, tissue factor)
- FABP4 (fatty acid binding protein 4)
- FABP5 (fatty acid binding protein 5)
- FADS1 (fatty acid desaturase 1)
- FHL2 (four and a half LIM domains 2)
- FOS (Fos proto-oncogene, AP-1 transcription factor subunit)
- FOSB (FosB proto-oncogene, AP-1 transcription factor subunit)
- FOSL1 (FOS like 1, AP-1 transcription factor subunit)
- FZD7 (frizzled class receptor 7)
- GEM (GTP binding protein overexpressed in skeletal muscle)
- GLIPR1 (GLI pathogenesis related 1)
- GOLT1B (golgi transport 1B)
- GPRC5A (G protein-coupled receptor class C group 5 member A)
- GPX3 (glutathione peroxidase 3)
- GTPBP4 (GTP binding protein 4)
- GUCY1A1 (guanylate cyclase 1 soluble subunit alpha 1)
- HBEGF (heparin binding EGF like growth factor)
- HES1 (hes family bHLH transcription factor 1)
- HOMER1 (homer scaffold protein 1)
- IER2 (immediate early response 2)
- IER3 (immediate early response 3)
- IGFBP4 (insulin like growth factor binding protein 4)
- IRS2 (insulin receptor substrate 2)
- ISG20 (interferon stimulated exonuclease gene 20)
- JAG1 (jagged canonical Notch ligand 1)
- JUNB (JunB proto-oncogene, AP-1 transcription factor subunit)
- KLF10 (KLF transcription factor 10)
- KLF4 (KLF transcription factor 4)
- KLF6 (KLF transcription factor 6)
- KRT17 (keratin 17)
- KRT23 (keratin 23)
- LAMC2 (laminin subunit gamma 2)
- LDHB (lactate dehydrogenase B)
- LDLR (low density lipoprotein receptor)
- LIF (LIF interleukin 6 family cytokine)
- MAFF (MAF bZIP transcription factor F)
- MCL1 (MCL1 apoptosis regulator, BCL2 family member)
- ME1 (malic enzyme 1)
- MICALL1 (MICAL like 1)
- MIR22HG (MIR22 host gene)
- MRTO4 (MRT4 homolog, ribosome maturation factor)
- MYC (MYC proto-oncogene, bHLH transcription factor)
- NETO2 (neuropilin and tolloid like 2)
- NIP7 (nucleolar pre-rRNA processing protein NIP7)
- NOLC1 (nucleolar and coiled-body phosphoprotein 1)
- NOP16 (NOP16 nucleolar protein)
- NR4A1 (nuclear receptor subfamily 4 group A member 1)
- NR4A2 (nuclear receptor subfamily 4 group A member 2)
- NR4A3 (nuclear receptor subfamily 4 group A member 3)
- NXT1 (nuclear transport factor 2 like export factor 1)
- ODC1 (ornithine decarboxylase 1)
- P2RX5 (purinergic receptor P2X 5)
- PAK1IP1 (PAK1 interacting protein 1)
- PALLD (palladin, cytoskeletal associated protein)
- PDP1 (pyruvate dehydrogenase phosphatase catalytic subunit 1)
- PHLDA1 (pleckstrin homology like domain family A member 1)
- PHLDA2 (pleckstrin homology like domain family A member 2)
- PLAT (plasminogen activator, tissue type)
- PMAIP1 (phorbol-12-myristate-13-acetate-induced protein 1)
- PPARG (peroxisome proliferator activated receptor gamma)
- PPRC1 (PPARG related coactivator 1)
- PRR7 (proline rich 7, synaptic)
- PRSS3 (serine protease 3)
- PTGER4 (prostaglandin E receptor 4)
- RB1 (RB transcriptional corepressor 1)
- RBMS1 (RNA binding motif single stranded interacting protein 1)
- RGS1 (regulator of G protein signaling 1)
- RND3 (Rho family GTPase 3)
- RRS1 (regulator of ribosome synthesis 1)
- SERTAD2 (SERTA domain containing 2)
- SFN (stratifin)
- SIK1 (salt inducible kinase 1)
- SLC20A1 (solute carrier family 20 member 1)
- SLC25A32 (solute carrier family 25 member 32)
- SLC43A3 (solute carrier family 43 member 3)
- SMC1A (structural maintenance of chromosomes 1A)
- SPRY2 (sprouty RTK signaling antagonist 2)
- SRM (spermidine synthase)
- SRSF6 (serine and arginine rich splicing factor 6)
- SRSF7 (serine and arginine rich splicing factor 7)
- STK17A (serine/threonine kinase 17a)
- TFAP2B (transcription factor AP-2 beta)
- TFPI2 (tissue factor pathway inhibitor 2)
- TMEM100 (transmembrane protein 100)
- TNC (tenascin C)
- TNFRSF12A (TNF receptor superfamily member 12A)
- TNFRSF21 (TNF receptor superfamily member 21)
- TRBC1 (T cell receptor beta constant 1)
- TRIB1 (tribbles pseudokinase 1)
- TSEN2 (tRNA splicing endonuclease subunit 2)
- TUBA1A (tubulin alpha 1a)
- TUBB2A (tubulin beta 2A class IIa)
- TUBB6 (tubulin beta 6 class V)
- UGCG (UDP-glucose ceramide glucosyltransferase)
- UPP1 (uridine phosphorylase 1)
- YBX3 (Y-box binding protein 3)
- YRDC (yrdC N6-threonylcarbamoyltransferase domain containing)
- ZFP36 (ZFP36 zinc finger CCCH-type)
- ZYX (zyxin)

Down-regulated or lower (148):
ABCC5 ACKR3 ALDH1A1 ANXA4 ANXA9 ATP6V0E2 ATP6V1D BCAS1 BCL2L2 BCL6 BLNK BLVRB C14orf132 C1S CA1 CA12 CA2 CA9 CADPS2 CCNG1 CCNG2 CD163 CDC50B CDK19 CDKN1B
CDKN2C CITED2 COL11A1 COL1A2 COL3A1 COL4A1 COL5A2 CPE CSF2RB CTSE CXCL5 CYB5R1 CYP4B1 DDIT4 DDX3Y DEPP1 DNAJB6 DOK5 DYNC1LI2 EEIG1 EFNA1 EIF1AY FAM117A FCER1G FCGBP
FCGR3B FEZ1 GALNT12 GAS6 GJA1 GLUL GOLPH3L GPC3 GPER1 GRN GSN H2AC6 H2BC8 HBB HBD HILPDA HMG20B HNMT HP ID2 IFITM3 IGF1R IGFBP5 IL1R2 KCNJ2
KDM5D KLHL3 LAMP5 LYZ MACF1 MAF MAFB MAN1C1 MFAP5 MGP MINDY1 MKNK1 MT1F MVP MYCL NEAT1 NFE2L1 NHERF1 NINJ1 NMT1 NSG1 NUPR1 NYNRIN PBX1 PBXIP1
PCNA PCP4 PDZK1IP1 PIK3R3 PLS3 POLG2 PPP1R3C PRKCD PRODH PRR15L QPRT RAB26 RBPMS REXO2 RNASE1 ROGDI RSRP1 RTL8C RTN2 S100A9 SACM1L SEL1L SELENBP1 SELENOP SERPINA1
SERPINF1 SERPINI1 SKP2 SLC2A3 SLC4A4 SMAD7 SMYD3 SOX2 SPINK1 SPR STX7 SULT1C2 SYNE2 TCN1 TFF3 TPP1 TRAK2 TRIM22 TSC22D3 TXNIP UBQLN2 VCAM1 WFS1

Set: FGF1-MCF7
